Organism: Homo sapiens
Source: Enrichr library RNAseq Automatic GEO Signatures Human
Set type: genes differentially expressed between conditions of a GEO RNA-seq study

Up-regulated or higher (250):
AARS1, ACTB, ACTG1, ADGRE5, AFF3, AGO2, AHNAK2, AKR7A2, ALDH1L2, ANXA5, APOBEC3B, ARFGEF3, ATF5, ATF7, ATP5MC2, ATXN1L, AURKA, AURKB, AUTS2, AZGP1, BIRC5, BMPR1B, BST2, BTG1, C1QBP,
CALM3, CAPNS1, CAPZB, CAVIN1, CBX6, CCDC88A, CD36, CDC20, CDC25B, CDCA8, CDH3, CDK4, CDKN3, CERK, CIT, CLEC3A, CLSTN1, CNN2, COMT, COX7B, CPVL, CS, CSTF2T, CT45A3, CTDSP2,
CTSZ, CYP2S1, CYP2T1P, DCTN2, DERA, DIP2B, DKK1, DOP1B, DUSP4, DYNC1H1, ECH1, EEF1A1, EHD2, EIF3F, EIF4A1, EIF5A, EIF6, EP300, EP400, EPB41L2, ERC1, FBL, FGFR1, FLNA, FOXM1,
FXYD3, GCN1, HECTD4, HIPK2, HIVEP3, HLA-B, HLA-C, HLA-E, HNRNPA1, HNRNPUL1, HSPG2, HUWE1, ID3, IFITM2, ITM2A, JPH2, KAZALD1, KIF1B, KIF20A, KITLG, KMT2A, KMT2D, LCOR, LDHA, LGALS1,
LGALS3, LMO4, LY6E, MBNL1, MCM5, MDN1, MED12, MLXIP, MRPL17, MRPL37, MTCL2, MTF1, MYBL2, MYH9, MYL12B, MYL6, MYO18A, MYO1C, NACA, NBL1, NCMAP, NCOA6, NDUFA12, NDUFS5, NHSL3,
NSFL1C, NTN4, PA2G4, PCBP2, PCDHB2, PEF1, PEG10, PFN1, PIK3R1, PIK3R3, PLXDC2, POLR2A, PRKDC, PRPF8, PRPS1, PRR13, PSAT1, PSMA6, PSMA7, PSMB1, PSMB2, PSMD13, PSMD9, PTMS, PXDNL,
RAE1, RAN, RANBP2, RARG, RBBP8, RCC1, RERE, RHOC, RNF213, RPL10, RPL11, RPL13A, RPL17, RPL23AP42, RPL24, RPL26, RPL27A, RPL28, RPL3, RPL36A, RPL39, RPL41, RPL5, RPL6, RPL9,
RPLP0, RPS10, RPS11, RPS12, RPS16, RPS24, RPS26, RPS27A, RPS3A, RPS4X, RPS8, RRM1, S100A6, SAMHD1, SCARB1, SENP1, SERPINA1, SERPINA6, SF3A1, SF3A3, SF3B3, SF3B5, SFN, SHMT2, SKAP2,
SLC25A3, SLC25A5, SLC39A8, SMARCB1, SNRPB, SNRPD2, SNRPF, SOX9, SPRYD4, ST6GAL1, STMN1, SULF1, SYNE2, SZRD1, TALDO1, TFCP2, TMEM164, TMSB10, TMSB4X, TMX4, TNC, TPI1, TRIAP1, TTC39A, TUBA1A,
TUBA1B, TUBA1C, TUBB, TWIST1, UBA52, UBE2V1, UBE4B, UBR4, UNC119B, USP22, VASP, VCL, VPS13D, VWA5B2, WASF2, WDR1, WLS, XAGE1A, XAGE1B, XRCC6, YLPM1, YWHAE, ZFP36L1, ZNF512, ZNFX1

Down-regulated or lower (250):
ASAH1, MT-ND4L, CTSB, CLU, STS, ABCC5, GOLGA8B, MICU2, PPOX, ADCY9, SELENBP1, TTC39B, FAM8A1, ADAMTS15, TTC14, LAMC1, TMEM132A, GALC, RAPGEFL1, ADRA2A, PAIP1, KCNK5, EFEMP1, MAGED2, MARCHF6,
MT-ND6, SIDT1, PCED1A, NKAIN1, RESF1, KIFC2, IARS2, DTL, TMEM175, DDX17, MCF2L, CCL28, LRRC14, RAP2C, CD46, PNISR, PARD6B, SNAPC3, MAPT, ARL4D, LEPR, RCN2, CCNO, ABAT, IL6ST,
SEPTIN8, CLPTM1L, ARSD, SUCLA2, NDFIP2, MT-CYB, CA12, UBL3, KHDC4, NADSYN1, NPNT, MT-CO3, ANKRD10, MRNIP, LPCAT1, STC1, TUBGCP3, NPIPA1, ANXA9, ATP1B1, ENGASE, NSUN5P2, FBP1, MAN2C1, HLTF,
GHR, PRLR, SLC46A3, STOM, RBM6, AC024560.3, PLEKHG4B, CERS2, RHOBTB3, POGLUT3, CACNA1D, CTSF, LRRN3, PLXND1, AP000769.1, STC2, SYT12, ELL3, SPOCD1, CADM1, UBAC2, HEXA, THBS1, APBB2, NBPF15,
STAG3L5P, TPM1, LRIG1, AOPEP, INPPL1, BIVM, MT-CO1, FAM111B, DNAJC3, HSF4, NSUN5P1, TSNAX, ELP1, HSPB8, SEMA3C, PRPF3, SEC31B, REEP5, DPH7, RBM26, SH3GLB2, DNAJA4, ITM2B, TPP2, TRIP13,
PABPC1L, VPS35L, ATP6V1B2, NPY1R, HOXB3, PCCA, LAMP1, EME2, APBB3, TFRC, PGR, MUC1, GRIK3, MTATP6P1, GPC6, HERC2P2, SLC7A8, MYBL1, SOWAHA, ZFC3H1, MGP, IFT80, TM9SF2, LARGE1, YAP1,
MT-ATP6, ACCS, SELENOP, ARGLU1, CDK5RAP3, EFHC1, ATP5MC1, CD55, WDR90, GRIK4, SATB1, JAK1, CGGBP1, PILRB, SREK1, ABCB10, LMBRD2, MT-CO2, TENM3, CDC16, WWC3, MT-ND3, EXOC3, DDX31, ITGAV,
ZDHHC11, TAF1D, PTGES, SGSM2, NCSTN, PMPCB, SUN1, SPTLC2, BROX, CLSTN2, FAM193B, MAN1B1, MT-ND2, CCNL2, CLDN1, ELOVL2, ELF5, MAN2A2, KCNK6, ZNG1E, PDCD4, MT-ND5, CCNL1, MAP6D1, AHSA2P,
PDCD6, SLC12A7, SLC40A1, CCDC78, MT-ND1, RB1, UPF3A, KCTD3, AREG, CUL4A, LUC7L3, SERTAD4, FHL2, SARAF, TMX2, CREBZF, SCIN, DSTN, FAM111A, H2BC21, HERC2P3, MACIR, NRBP2, RAB18, RSRP1,
RGL2, CAP2, ARHGEF7, ACAD8, SCARA3, SLC38A1, HMGCS1, KRT23, SHOC2, GLDC, MTND2P28, NNT, TFDP1, RP11-488L18.4, UAP1L1, HSPH1, NBPF9, LDHB, HERC2P9, MRPS21, CTTN, RDX, SLC26A6, KCNK2, MT-ND4

Gene set: Class Gata3 Reprograms Gain GSE99479 3
Study: GSE99479
